# GSE117045 1 V 2 AMPHETAMINE MOUSE

Organism: Mus musculus
Source: Enrichr library RummaGEO DrugPerturbations 2025
Set type: genes differentially expressed after treatment with a drug or compound
Resource: https://rummageo.com/

Up-regulated or higher (29):
- Acacb (acetyl-Coenzyme A carboxylase beta)
- Adck1 (aarF domain containing kinase 1)
- Ak7 (adenylate kinase 7)
- Cfap44 (cilia and flagella associated protein 44)
- Cfap97d2 (CFAP97 domain containing 2)
- Coq7 (demethyl-Q 7)
- Crygn (crystallin, gamma N)
- Cpn1 (carboxypeptidase N, polypeptide 1)
- Dnah3 (dynein, axonemal, heavy chain 3)
- Efcab12 (EF-hand calcium binding domain 12)
- Ehd1 (EH-domain containing 1)
- Eif4a3 (eukaryotic translation initiation factor 4A3)
- Fndc3a (fibronectin type III domain containing 3A)
- Glul (glutamate-ammonia ligase)
- Itpr2 (inositol 1,4,5-triphosphate receptor 2)
- Lrguk (leucine-rich repeats and guanylate kinase domain containing)
- Lrrc18 (leucine rich repeat containing 18)
- Mapk15 (mitogen-activated protein kinase 15)
- Mroh8 (maestro heat-like repeat family member 8)
- Mtch1 (mitochondrial carrier 1)
- Myo1e (myosin IE)
- Nvl (nuclear VCP-like)
- Rps13 (ribosomal protein S13)
- Rps6ka2 (ribosomal protein S6 kinase A2)
- Slc27a6 (solute carrier family 27 (fatty acid transporter), member 6)
- Spag6 (sperm associated antigen 6)
- Tmem229b (transmembrane protein 229B)
- Ttc16 (tetratricopeptide repeat domain 16)
- Wdr93 (WD repeat domain 93)

Down-regulated or lower (15):
- C5ar1 (complement component 5a receptor 1)
- Ccdc59 (coiled-coil domain containing 59)
- Cd19 (CD19 antigen)
- Fabp5 (fatty acid binding protein 5, epidermal)
- Gcdh (glutaryl-Coenzyme A dehydrogenase)
- Gdpd3 (glycerophosphodiester phosphodiesterase domain containing 3)
- Lama4 (laminin, alpha 4)
- Mip (major intrinsic protein of lens fiber)
- Npm3 (nucleoplasmin 3)
- Pdzrn3 (PDZ domain containing RING finger 3)
- Pxt1 (peroxisomal, testis specific 1)
- Slc25a51 (solute carrier family 25, member 51)
- Ssh3 (slingshot protein phosphatase 3)
- Syce2 (synaptonemal complex central element protein 2)
- Wnt3a (WNT family member 3A)

Study: GSE117045
